BRD-K53932786_2-Dichloromethyl-4-ethylsulfanyl-6-phenyl-[1,3,5]triazine MLS-0208612.0001_MCF7_24.0_h_10.0_um
Homo sapiens, Harmonizome dataset LINCS L1000 CMAP Signatures of Differentially Expressed Genes for Small Molecules

Set type: small molecule perturbation
Association: gene-small molecule associations by differential expression of gene following small molecule perturbation
Measurement: gene expression by L1000 assay

Increased expression (111):
CCL18, GAL, RHOF, EPHA2, MAGEA3, FOXD1, IER5, SOX9, PMAIP1, TNFRSF12A, CLU, SMAD3, SMOX, NOTCH1, PPP1R15A, MAFF, HOPX, NCAM1, STOM, TXLNA, GADD45A, TNPO1, MIR22HG, MAFG, PLAUR,
DNAJC2, BRD2, SNAI2, ABHD4, MAP1B, COTL1, ELK3, NOSIP, DNTTIP2, NFKBIA, VCL, EMP3, MICAL2, TFAP2B, KRT17, JUN, TOMM34, NT5E, TGFA, MCL1, DUSP4, PMP22, CD44, KEAP1, SFN,
ERBB2, RRP12, SERPINB5, ID1, ZYX, EPAS1, SRGN, PHLDA3, TBX3, CCT6A, UBR4, 1060P11.3, BIN1, NUP58, STX1A, NXF1, CCL5, PRNP, LIPG, SLC35F2, C1orf116, FOSL1, TRIB1, HSPA1A, KCTD5,
KRT18, SDC4, KYNU, FAS, SUV39H1, BRD4, DUSP1, TMEM158, TERF2IP, CAVIN1, PHLDA1, MT1X, CDKN1A, MAP2K3, KLF4, MLC1, SQSTM1, CXCL8, DKK1, ELF4, TXNRD1, HBEGF, SIK1, DUSP5, ALDH1A3,
AREG, SESN1, CLTB, GPRC5A, CRISPLD2, ATMIN, TUBA4A, AKAP8L, FSCN1, UTP14A, CHERP

Decreased expression (119):
- TNFAIP6 (TNF alpha induced protein 6)
- MUC1 (mucin 1, cell surface associated)
- PRDX2 (peroxiredoxin 2)
- RMND1 (required for meiotic nuclear division 1 homolog)
- ARMCX2 (armadillo repeat containing X-linked 2)
- TPD52 (tumor protein D52)
- RFC4 (replication factor C subunit 4)
- ERBB3 (erb-b2 receptor tyrosine kinase 3)
- TPD52L1 (TPD52 like 1)
- RAD51AP1 (RAD51 associated protein 1)
- CXCL14 (C-X-C motif chemokine ligand 14)
- TACSTD2 (tumor associated calcium signal transducer 2)
- SCNN1A (sodium channel epithelial 1 subunit alpha)
- ELOVL6 (ELOVL fatty acid elongase 6)
- LOC100505650
- RBBP8 (RB binding protein 8, endonuclease)
- NDUFS4 (NADH:ubiquinone oxidoreductase subunit S4)
- CA12 (carbonic anhydrase 12)
- CRABP2 (cellular retinoic acid binding protein 2)
- MAD2L1 (mitotic arrest deficient 2 like 1)
- TMEM14A (transmembrane protein 14A)
- CHN1 (chimerin 1)
- SCP2 (sterol carrier protein 2)
- GALNT6 (polypeptide N-acetylgalactosaminyltransferase 6)
- FOLR1 (folate receptor alpha)
- SH3BGRL (SH3 domain binding glutamate rich protein like)
- GSTA1 (glutathione S-transferase alpha 1)
- FDFT1 (farnesyl-diphosphate farnesyltransferase 1)
- POSTN (periostin)
- DEPTOR (DEP domain containing MTOR interacting protein)
- DDR1 (discoidin domain receptor tyrosine kinase 1)
- COL3A1 (collagen type III alpha 1 chain)
- ECT2 (epithelial cell transforming 2)
- TBC1D9 (TBC1 domain family member 9)
- ATAD2 (ATPase family AAA domain containing 2)
- SLC39A6 (solute carrier family 39 member 6)
- MAN1A1 (mannosidase alpha class 1A member 1)
- MPC2 (mitochondrial pyruvate carrier 2)
- RBM3 (RNA binding motif protein 3)
- MANSC1 (MANSC domain containing 1)
- AZGP1 (alpha-2-glycoprotein 1, zinc-binding)
- NNT (nicotinamide nucleotide transhydrogenase)
- TNFSF10 (TNF superfamily member 10)
- PRUNE2 (prune homolog 2 with BCH domain)
- TCF4 (transcription factor 4)
- TFF3 (trefoil factor 3)
- SCD (stearoyl-CoA desaturase)
- XBP1 (X-box binding protein 1)
- RHOBTB3 (Rho related BTB domain containing 3)
- HNMT (histamine N-methyltransferase)
- EVL (Enah/Vasp-like)
- TSPYL5 (TSPY like 5)
- DNALI1 (dynein axonemal light intermediate chain 1)
- CEACAM1 (CEA cell adhesion molecule 1)
- GLRX (glutaredoxin)
- SORL1 (sortilin related receptor 1)
- MCAM (melanoma cell adhesion molecule)
- NUCB2 (nucleobindin 2)
- TSPAN13 (tetraspanin 13)
- MDFIC (MyoD family inhibitor domain containing)
- YWHAE (tyrosine 3-monooxygenase/tryptophan 5-monooxygenase activation protein epsilon)
- LYSET (lysosomal enzyme trafficking factor)
- CFB (complement factor B)
- AKR1C3 (aldo-keto reductase family 1 member C3)
- PRSS23 (serine protease 23)
- COG5 (component of oligomeric golgi complex 5)
- CANX (calnexin)
- GPC4 (glypican 4)
- SERPINF1 (serpin family F member 1)
- TOP2A (DNA topoisomerase II alpha)
- PBK (PDZ binding kinase)
- SERPINA1 (serpin family A member 1)
- DEFB1 (defensin beta 1)
- ENPP2 (ectonucleotide pyrophosphatase/phosphodiesterase 2)
- CD58 (CD58 molecule)
- STX7 (syntaxin 7)
- PAM (peptidylglycine alpha-amidating monooxygenase)
- CYB5A (cytochrome b5 type A)
- DNAJC12 (DnaJ heat shock protein family (Hsp40) member C12)
- IRX5 (iroquois homeobox 5)
- CP (ceruloplasmin)
- GALC (galactosylceramidase)
- WFDC2 (WAP four-disulfide core domain 2)
- POLE2 (DNA polymerase epsilon 2, accessory subunit)
- SCGB1D2 (secretoglobin family 1D member 2)
- RNASE4 (ribonuclease A family member 4)
- NME4 (NME/NM23 nucleoside diphosphate kinase 4)
- DMAC2L (distal membrane arm assembly component 2 like)
- CDK1 (cyclin dependent kinase 1)
- CLDN3 (claudin 3)
- LPAR6 (lysophosphatidic acid receptor 6)
- SPDEF (SAM pointed domain containing ETS transcription factor)
- NHERF1 (NHERF family PDZ scaffold protein 1)
- DCPH1 (damage control phosphatase 1)
- CNN3 (calponin 3)
- IGFBP2 (insulin like growth factor binding protein 2)
- FABP7 (fatty acid binding protein 7)
- FZD6 (frizzled class receptor 6)
- ESR1 (estrogen receptor 1)
- GRIA2 (glutamate ionotropic receptor AMPA type subunit 2)
- LRIG1 (leucine rich repeats and immunoglobulin like domains 1)
- IVNS1ABP (influenza virus NS1A binding protein)
- CENPU (centromere protein U)
- DPP4 (dipeptidyl peptidase 4)
- LYPLA1 (lysophospholipase 1)
- BDH1 (3-hydroxybutyrate dehydrogenase 1)
- PLS1 (plastin 1)
- SERPINA3 (serpin family A member 3)
- INSIG1 (insulin induced gene 1)
- SULT1C2 (sulfotransferase family 1C member 2)
- PLCB1 (phospholipase C beta 1)
- H4C3 (H4 clustered histone 3)
- GJA1 (gap junction protein alpha 1)
- TMED10 (transmembrane p24 trafficking protein 10)
- FXYD3 (FXYD domain containing ion transport regulator 3)
- EIF4B (eukaryotic translation initiation factor 4B)
- DCK (deoxycytidine kinase)
- CAV2 (caveolin 2)
- TSPAN6 (tetraspanin 6)
